Organism: Homo sapiens
Source: Enrichr library RNAseq Automatic GEO Signatures Human
Set type: genes differentially expressed between conditions of a GEO RNA-seq study

Up-regulated or higher (250):
ABCC3, ACSL1, ADGRL4, ADM, ADORA1, AEBP1, AKR1B1, AKR1C1, ALDH1A3, AMPD3, ANGPTL7, ANPEP, AOX1, ARHGAP22, ARHGAP24, ARHGAP29, ARMCX7P, ARPC1B, ASPH, BAALC, BACE2, BCAR3, BDKRB2, BHLHE41, BICC1,
BNIP3, BRI3, C1R, C1RL, C1S, C2CD4A, C2CD4B, CADPS, CAMK2N1, CAPG, CAPN2, CARD10, CBR3, CCDC85B, CCL2, CCN3, CCN5, CD44, CD68, CD74, CDC25B, CDSN, CEBPD, CELF4, CFB,
CHI3L1, CHRDL1, CLDN1, CLDN11, CLDN16, CLGN, CLMP, COL6A3, COMP, COTL1, CPEB2, CPZ, CREG1, CRHBP, CTHRC1, CTSB, CTSZ, CTTNBP2, CXCL1, CXCL8, CYBRD1, CYRIA, DCBLD2, DDIT4L, DGKI,
DPP7, DPYD, DRAM1, DRAP1, DUSP1, DUSP23, EGFR, ENG, ENPP2, EPHA3, EPHA5, EPHB2, EREG, EVA1A, FAM167B, FAM20C, FAS, FBXO2, FCGRT, FHL2, FN1, FOSL1, FTH1, FZD8, GALNT15,
GAS1, GAS6, GBP2, GEM, GGT5, GNB5, GNG11, GNPTG, GPNMB, GPX3, GSDME, H4C14, HEBP1, HERC3, HEXA, HLA-DRB1, HLX, HMGA1, HMOX1, HOMER3, HTRA1, ID2, IER5L, IGFBP4, IL13RA2,
IL17RD, IL1B, IL1R1, IRAK2, ITGA3, ITGBL1, JCAD, KCNIP1, KCNJ15, KCNK15, KRT27, KRT7, L1CAM, LAMA1, LAMC2, LLNLF-173C4.2, LPAR1, LTBP3, LY96, MACIR, MAFF, MAP4K4, MATN2, MEGF6, MET,
MGAT4B, MGST1, MKX, MMP1, MMP13, MMP14, MMP9, MOXD1, MRGPRF, MRPL54, MT1L, MT2A, MYO1D, NADK2, NAMPT, NBL1, NDN, NDRG1, NEK6, NIBAN2, NNMT, NOS1, NPAS2, NQO1, ODAD2,
OXCT1, P3H2, PAX8, PECAM1, PGPEP1, PHETA2, PHLDA1, PIEZO2, PLAU, PLEKHO1, PLPP3, PNRC1, POFUT4, PPL, PTGIS, PTX3, QSOX1, RAB13, RAPGEF3, RCN3, RIN2, ROBO3, RP11-762I7.5, S100A2, SCARF2,
SCPEP1, SDC4, SDCBP, SEMA4B, SEMA7A, SERPINE2, SFRP4, SGSH, SH3BP5, SIGLEC15, SIRPA, SIX1, SLC43A3, SLC5A3, SLPI, SMIM3, SNX9, SOD2, SPATA20, SPOCK1, SQOR, SQSTM1, STAT6, STEAP1, STXBP5,
SVIL, SYNE3, TBX3, TGFBR2, THBS4, TMEM98, TNFAIP8, TNFRSF12A, TP53I11, TRIP6, TSHZ2, TSHZ3, TSPAN4, TSPAN5, TSPO, UGCG, UPP1, VASN, VCAM1, VEGFB, WDR19, WNK4, WTAP, ZDHHC2, ZFP36L1

Down-regulated or lower (250):
ABC7-42404400C24.1 ABCA1 ABHD12B AC006486.9 AC007325.2 ACTA2 ADAM19 ADAMTS15 ADAMTS5 ADGRA2 ADGRV1 AGL AGO1 AIF1L AKAP12 ALDH1A2 ALPL ANGPT1 ANK2 APELA AQP3 BHMT BMPER BTG2 C13orf42
C1QTNF6 CA2 CACHD1 CACNA1H CALB1 CARD16 CCDC69 CD248 CD34 CD36 CDH1 CDHR1 CEMIP CHN1 CHRD CMKLR1 CNN1 CNTN1 COL10A1 COL2A1 COL4A4 CPE CRABP2 CRIPTO CSRP2
CYP2S1 CYYR1 DCN DIO2 DIRC3 DPYSL3 DSC2 DSC3 DYSF EDIL3 EEF1A2 EFR3B ELF3 ELN EMP2 ENPP1 EPPK1 ERVW-1 F11R F2RL1 FA2H FBLN2 FBN2 FGFR3 FILIP1L
FLVCR2 FOXP2 FOXS1 FRAS1 FRY FST GABRP GASK1B GCNT1 GDF3 GPC4 GPR15LG GPRC5B GRHL3 GTF2IP1 GUCY1A1 H4C15 HAPLN1 HCK HEYL HHLA1 HHLA2 HIC2 HOOK1 HPGD
HPSE HS6ST2 HTRA3 IGDCC4 IGF2 IGF2BP1 IGFL2 IGSF3 IQGAP2 ISLR ITGA1 ITGA6 ITGA9 ITPR2 JAG1 JUP KDM1A KDR KIF26A KLHL4 KREMEN1 KRT17 KSR1 L1TD1 LAMP5
LEFTY1 LEFTY2 LGR4 LIMCH1 LOXL4 LPCAT3 LRRC8B LRRK1 LYPD1 LZTS1 MAP1A MBP MCAM MEIS2 MFAP3L MRAS MT1G MT1X MYBPC2 NEBL NECTIN1 NECTIN4 NEDD9 NEFL NEFM
NES NOTCH3 NREP NUAK1 NYNRIN OLFML3 PALM PAPLN PCDH10 PCDH15 PCSK9 PDE3A PDPN PDZRN3 PELI2 PI16 PKP1 PLEKHG1 PLPPR4 PLTP PLXDC1 POU5F1 PRELP PRR15 PRSS12
PSMD1 PTGDS PTGFRN PTPN13 PTPRB PYURF QPRT RASGRF2 RGS2 RGS5 RHBDL3 RHOBTB1 RHOU RIPOR2 RNASE1 RPL7P1 RYR2 SALL4 SAMD5 SAMD9 SBSPON SCARA5 SCG2 SCGB3A2 SCN7A
SCN9A SEMA3E SEMA3G SEMA6A SERINC5 SERPINB9 SESN3 SHROOM3 SLAMF7 SLC16A9 SLC22A23 SLC22A3 SLC39A4 SLCO2A1 SLIT3 SLITRK5 SORBS2 SORT1 SOX17 SOX2 SPP1 ST6GAL1 ST8SIA4 STK32B STMN2
STRA6 SULF1 SULF2 TEK THBS1 THSD7A TM7SF2 TMEM178A TMT1A TOM1L2 TPPP TRIM24 TRIM71 TRIML2 TSPAN12 TSPAN15 TSPAN18 TUBB2B TUBB4A UCP1 VCAN VSNL1 VWA1 ZNF385A ZNF436

Set: Dot1L-Interacting Af10 Mllt10 Somatic GSE161043 1
Study: GSE161043
